# GSE149075_3_v_11_foxa2_mouse

Organism: Mus musculus (genes given as human orthologs)
Source: Harmonizome dataset RummaGEO Gene Perturbation Signatures
Set type: gene perturbation
Association: gene-gene perturbation associations by differential expression of genes across RNA-seq samples from NCBI GEO
Measurement: gene expression by RNA-seq

rna seq wt gw4064 liver age 8 12 weeks vs rna seq foxa2 ko veh liver age 8 12 weeks (RummaGEO, )

Increased expression (576):
MIA2, ARRDC2, CLN8, NRN1, ACAA2, PDK2, ISOC2, FGF1, RPL11, PP2D1, PPP3CA, GNB2, CREBL2, PIK3R1, HYPK, GLUD1, LRRC32, TTC39C, SLC25A21, NRP2, NNMT, CCDC157, EI24, TRIB1, CYP26B1,
HOOK2, NDUFB3, MSRB3, SLC38A4, G6PC1, MMD, CTDSP2, HBS1L, REEP6, ACVR2B, ETFA, DPYS, PHAF1, PSMD9, CALCOCO1, PRR16, HDGFL2, PCSK4, PPP1R37, HSD3B7, REPS2, ZNRF1, SMOC1, BNIP3, HACD3,
SRSF5, LAMC3, AQP9, SLC12A7, GYS2, MPPED2, BGN, NEK9, FCGRT, N4BP2L1, SMARCA2, NR1H4, FADS2, EIF2AK1, ADRA1D, PNPLA8, GATD3, POP4, RPS27A, ABHD3, SLC2A5, LGALS4, NPR2, BCKDHA, MIB2,
CYP19A1, ATG7, NFE2L1, MIP, PIH1D1, REV1, SPOP, ALKBH5, PEX7, ANKRD33B, FAM234B, SLC2A9, SLC1A2, TSHZ2, H6PD, SLC16A11, RAB17, ADH1C, NPC1, PPM1K, SBK1, GGA2, EHD3, PPP1R3G, ADI1,
MAN2A1, SMARCD2, KLC4, MAP3K6, KLF10, ZC3H7B, PERP, ZFYVE21, DGAT2, PPFIA2, LIPG, PLK5, RAMP2, SLC22A3, CCS, SLC7A2, HPCAL4, BAIAP2L1, ANKZF1, PRODH, ANP32A, FBXO31, PIM3, RPL17, ACY3,
LIMS2, MOCS1, NSDHL, ENPP5, CDO1, SNX7, SRSF4, CLEC4G, GAREM1, PDP2, COL15A1, HSBP1, GHITM, GCK, AQP1, RXRA, SH3BGRL, GANC, RSPH4A, RMND5A, PLEKHA6, RPS14, GAMT, MYO6, CEBPA,
CYP2E1, HECTD3, GJA4, CYP4V2, SELENOK, CPSF4L, SNX22, PTP4A1, SLC16A13, MARCHF8, CPT1A, SYNE2, LIPE, SELENOW, GPR45, NKD1, PPARA, PLSCR2, SYTL1, TRIOBP, KLHL21, VPS41, ARHGEF16, TMEM254, TBC1D8,
ECH1, ACSM3, DGKH, PTDSS1, ACSS3, XYLB, PPP1CA, NAB1, LTC4S, EEIG1, OXSM, TMEM71, AHCY, SLA2, ARFGAP2, STARD10, SLC16A2, E2F8, DVL2, DCAF11, LUM, DPY19L1, CLCN2, EPHB4, RPL31,
CXCL12, PEX16, NHLRC2, SLC6A1, RAB34, HSD17B11, PDE6A, SLC6A9, OAF, CDC42BPG, ST6GALNAC6, PDE7B, C12orf57, RPL35, AOPEP, NADK2, GCDH, FGFRL1, TERF2IP, FAM180A, OGDHL, SMAD9, RCL1, PDZK1, NPHS1,
RGN, TEF, KLF12, LRAT, MBD1, LRIT2, CYGB, TPBGL, NUDT12, USP2, PROCA1, MIA3, INSR, CA5A, RABAC1, ALDH2, SLC25A42, TMC6, GMNN, PDXK, BRIP1, ATP5MC2, GPHN, LRP2, SLC25A13,
PEX6, GBA2, SLC43A3, HDC, ALDH6A1, HMGB1, UPP2, DOCK1, POLR3GL, HMGB3, EGR1, ILRUN, TMEM229A, HCN4, TRABD, PPM1A, TMPRSS6, ZAN, RAB3D, STK25, SYT3, GPN3, SLC17A8, BMP1, TANGO2,
SLC25A33, TSPAN12, L3HYPDH, HADHA, PRPS2, DMAC2, CASTOR1, PLXNB2, KIAA0040, LHPP, PAX8, EDNRB, SLC35F2, AGMAT, PTP4A2, ACADM, RERE, TNFRSF1B, HPD, PCP4L1, SYDE2, PHF1, CARMIL1, KLF15, CMBL,
SMARCC2, COX4I1, SEC22C, DHRS7, CCDC152, HMGCS2, CD82, PPP2R5E, PORCN, FYCO1, FOXN3, TXNRD2, HEBP1, ASPSCR1, PIGR, KAT2B, PANK1, AS3MT, FADS6, CLMN, SLC10A1, TIPE3, AMIGO2, TTC7A, PCMTD1,
NR1D2, NOX4, SEC61G, MYORG, GAL3ST1, VNN1, MTARC2, PTPRD, CRYGN, TPPP, QDPR, GPR146, KLF13, MYCBP2, GLRX, KCNB1, LPCAT3, STX17, AFMID, CSRP3, MAP2K6, RGP1, UCK1, LIPC, MAP3K14,
RTN4, FLCN, KIT, DLEC1, PLEKHG3, CCBE1, PON1, MIGA1, TP53INP2, ATG2A, MSRB1, ME3, PRODH2, GALK1, IMMP2L, CA12, HDDC3, ADCYAP1, ATOH8, CFAP276, PSMA6, MGAM, RETSAT, HECTD1, TPI1,
FAM149A, PTTG1, TLCD1, STMP1, CIART, GRPEL2, LMO7, USP50, SLC27A2, CYP39A1, CENPW, HADH, GABARAPL1, PHYHD1, PLPPR2, FZD4, EVC, PIPOX, HIPK3, IQGAP2, NFKBIB, IP6K1, TSPAN7, HLF, RNF169,
FADS3, MKNK2, OPTN, ALDH16A1, DPP4, SETD3, PAQR7, CENPB, PLCG1, PCBP2, RPS3, NEURL1, MFN2, SDHA, FAM107B, DIPK2A, RPS23, RBL2, POLR2G, ADAM11, PTK2B, H2AC19, LRP4, PLPP3, SUCLA2,
CHN2, ADRA1B, LRTM1, WRN, ULK4, RAB43, COBLL1, ITGA7, IGFBP4, PPP1R14A, HERPUD1, CYP8B1, CD1D, YKT6, GRIP2, CCDC24, ASPDH, FGGY, LRIT1, IL1RAP, ANKRD46, DNMBP, TDO2, OLFM2, SNX2,
MIIP, APOE, S1PR5, PPP2R5A, SYT1, COASY, HIP1R, SLC36A4, MPDZ, MYLK, C2CD4C, ST3GAL4, D2HGDH, TRAK1, MAP3K5, SORBS3, BMP5, PLPBP, AP3M1, GDF10, GPT2, NT5C2, SORD, SLC16A10, TSPAN31,
ARL6IP1, MRPL23, NR1D1, ATP1A1, TK1, UEVLD, CHUK, STARD5, DAZAP2, EXTL1, RPL12, PCYT2, TENM3, FN3K, APLP1, EVC2, SNTB1, CYP7A1, NXPE2, NHERF2, ADD3, INHBC, UGT3A1, ABHD6, ATOSA,
PPP5C, TDRD7, MAPK15, LIMD2, BMF, GCNT4, RAB7A, MAP1LC3B, CHP1, OAT, ACADVL, RDH16, PLXNC1, RABGGTA, MAT1A, MAF1, RPRD1A, CRYBG2, EMC8, ELL2, MCOLN1, PHLDB2, NRBP2, TRAFD1, ANGPTL2,
PLA2G12A, LPIN1, HAMP, ITCH, P2RY1, SEPHS2, IPMK, SEMA5B, CHPT1, TNS1, WDSUB1, FLOT2, H2AZ2, CISD1, USF2, CCDC107, VLDLR, FAM221B, ADGRG2, PKLR, SIRT3, CRY2, CMIP, MAPK4, HPN,
RPL5, FAAH, KIAA0930, DIO1, ANXA11, H1-0, ATP6V1C1, NR1I3, RCBTB1, APOC3, SLC29A1, ADCY6, APOA4, RNASEH2A, CFLAR, GYPC, PEBP1, POLG2, FNIP1, ABCC9, TMEM9, DHCR24, PCK1, LECT2, BBOX1,
TMEM184A

Decreased expression (429):
SYNE1, ORAI1, SLC6A6, KLHDC7B, FRYL, PSMA1, ETNK2, MCMDC2, COL26A1, ABCE1, B3GNT2, REN, HABP2, DNAJC30, APCS, TSPYL4, OPCML, STON2, RNF144A, ACOT6, TTC13, SEPTIN11, SLC35C1, KMT5A, RBP1,
TUBB2A, PROS1, POGLUT3, ETNK1, UMPS, PKP4, TMEM178A, ST8SIA4, PRKAB1, HAPLN1, NUDT18, PARPBP, ADRB3, FOXN2, ALAS2, HJV, FAM47E, GPER1, DIP2C, DAPK1, SHROOM1, TWNK, RHOD, TTYH1, GSR,
RPL36, TUBGCP5, C6orf118, RFX5, XPO1, C2CD4D, LCN12, HACD2, CRIP2, TMEM179, SCARA5, AMDHD1, DNMT3B, ZNF385A, CLU, C6orf89, PTPN4, MRAP, RAB32, STAG3, CAPRIN1, PTGDS, ARFGEF2, NOSTRIN, SLC35G1,
CPNE9, ALDH1B1, CHKA, NUDCD1, UBA6, NET1, ATP8B1, FRMD4B, STEAP3, SACK1F, MOGS, PRRG1, ARHGEF15, GPR18, ZBTB20, EVA1A, HES1, CLN5, NAF1, LMOD3, CHIC1, SUOX, TMEM268, EXT1, SKIDA1,
AMT, SOCS2, SETD4, FYB2, PALLD, DNAH1, CFI, MKLN1, VEGFC, LGALSL, PURB, ACMSD, DUSP8, NFE2L3, MAST4, CTR9, MPP1, MIF, GPRC5C, PPIB, WFDC12, INSIG2, C16orf96, PTPN9, SLC16A6,
ACTG1, MME, PHLDA2, CXADR, RPL38, GPR174, LRATD2, CD84, YBX3, GRAMD4, ADGRF1, MGA, TET2, HSPA8, LAMTOR1, SEPTIN7, SCN9A, SLC30A10, KLHDC8A, NFASC, SKP2, SQSTM1, NEUROD6, HPGDS, UGDH,
ASGR2, ZDBF2, JUND, FUT8, ENHO, KPNA1, CHD1L, ACTB, POU5F2, SKIL, TMEM63A, CBR1, SRD5A1, COL22A1, PRLR, SCARB1, PCGF6, LACC1, ITIH1, IQCN, TYSND1, MYO1C, DPH6, GPR26, ALB,
DHX37, MCMBP, RHPN2, AMMECR1, NHSL1, LNX2, HGFAC, MEP1B, TMIE, GARIN2, HACD1, SLC17A4, PABPC1, FOXR1, ZNF518A, NHLRC1, TREM2, OR13J1, REEP2, TMEM217B, MPZL1, CERCAM, GLDC, LRRC10B, FAAP100,
ERO1B, MAL2, SLC41A2, ARHGEF7, IMPACT, CYRIB, TLCD4, FMO5, TJP2, ABLIM1, FERMT1, FOXA2, RPS6, FNDC3B, CCND1, TARBP1, AASS, TIGIT, H2AX, B4GALT5, PPP1R14B, EPPK1, SLC34A2, TUBB4B, ADH4,
RFXANK, AOX1, DPY19L3, PKIB, MTMR12, ECT2, ELOVL2, GBF1, CRYBB3, PARD3, UNC13D, UBE2U, NLN, THOC5, SLC35D2, NR1I2, GEMIN4, ABCB11, FZR1, IKBKE, SFXN4, SELENOI, TMEM141, PEMT, GPLD1,
TAFA2, CUBN, PRMT2IP, PROM1, SDK1, AHCTF1, MPP7, TNK1, DNTT, GAS7, JAKMIP2, ARHGAP18, CLIC3, DHX29, TMEM184C, SHPK, GRK4, SLC30A4, PURA, SLC1A4, VTCN1, SLC25A43, TEX12, QNG1, RIF1,
APOA1, LHX6, TBCK, SPAG17, CLDN1, FGD4, NUDT19, HAL, RNF11, MBTPS2, PROSER2, B3GALT6, CENPM, TRIO, DUSP3, IQSEC1, TUBA1C, CENPT, DPH5, XK, PAXX, RETN, DHRS9, AK4, FGFR2,
LRRC7, MAN1A2, SLC10A3, HOOK3, PRPF19, CACNA1B, PNPLA3, SIMC1, C9orf152, TMEFF2, AADAC, PIK3C2G, IL12RB2, PTCRA, ADAMTS7, MAB21L3, LARS2, ASS1, PPP4R3A, OTUD1, SLC39A4, INSC, ST3GAL1, BLNK, SIK1,
CRLS1, GRIA3, CNDP1, ASNS, SCAI, MYO7B, GADD45B, SKI, EXOSC8, TASOR2, NUP155, SPIC, GRIA2, SLC51B, EPHX1, IPO4, TUFT1, ZNF445, ALPL, SGO2, TMEM98, MBNL3, HCRTR2, CDCP1, DUS1L,
EPS8L2, PKD2L2, ME1, TUBB, TMEM165, ETNPPL, ERN1, HTATIP2, ARF6, PLA2G6, FRMD5, MPPE1, EPM2AIP1, CTH, IKBKG, RRH, DLGAP1, KBTBD13, ASB2, MINAR1, FAM135A, SRXN1, HECTD2, ATR, IRS1,
KPNA2, C8G, TGM2, E2F2, CCDC122, DTX4, DFFA, L3MBTL3, MIMS1, G6PC2, BMPER, SLC6A13, OR52D1, P4HA2, RASL11B, OTUD6A, BCOR, CHURC1, C5, NUP210, TM6SF2, CELSR1, PSMG2, VKORC1L1, SAMD15,
ELANE, GCLM, BAIAP2, QSOX1, NEK6, C12orf75, SAMD4A, HSF2, ABCA2, AJUBA, HEATR1, HSD17B6, CNOT6, SERPINC1, TFRC, CYP2U1, GLYCTK, TRRAP, TXNDC5, MTHFD2, ASAP3, EIF2B4, DESI2, ARHGEF37, PLK2,
TFF1, ZBTB37, GRAMD1C, RAPGEF4

Study: GSE149075
Link: https://rummageo.com/term-search?q=GSE149075
